Organism: Homo sapiens
Source: Harmonizome dataset Tahoe Therapeutics Tahoe 100M Perturbation Atlas
Set type: drug perturbation
Association: gene-drug perturbation associations by differential expression of gene following drug perturbation
Measurement: gene expression by RNA-seq

Increased expression (100):
TOP1, PTPRM, THSD4, ATP13A3, UVRAG, RNF145, PGK1, ITGB1, ANXA5, ANKRD10, RICTOR, DHX15, USP3, SLMAP, TMSB10, PPP2R2A, FNDC3B, SCEL, ADAM9, NCKAP1, ADAM17, TBC1D8, ECT2, AP3S1, ACTR3,
VAPA, NPAS2, NUP58, ARL8B, PARD3, KRT7, HNRNPA3, WAC, MBOAT2, CD163L1, KDM6A, SPIRE1, STRN3, HERC4, VOPP1, SMURF1, GARS1, RBPJ, FUT8, PDLIM5, CAPZA2, LGR4, RAD23B, ARHGAP21, AKAP13,
OLA1, CPNE8, PSMC6, SAMD4A, SLC35F3, HNRNPD, USP12, SEMA4B, WDR43, MAML3, UBA6, AP1S3, PHLDA1, TFG, QKI, ELOVL7, ANXA2, MATR3, SHANK2, BZW1, LRRC8C, GPC5, CASC3, GPCPD1, AMOTL1,
PUM2, UBE2D3, HSPA9, FLNB, MYOF, FBXL5, NHSL1, MAP3K4, TNS3, CNKSR3, PTK2, SOD2, CFAP20DC, PPP4R1, FRMD6, SLC26A2, NHS, CHML, EIF4E, WTAP, RAB27B, AKAP12, MARCHF6, DIP2B, ACTG1

Decreased expression (100):
GAPDH TXNRD1 ERO1A HSP90B1 NDRG1 MT2A LAMC2 EGFR STAT1 AGO2 DSCAM CES1 TBC1D22A FAM13A GOLGB1 SEMA3C PPFIA1 GCLC USP34 PTGS2 CANX MKI67 GBE1 TMTC2 RABGEF1
MCL1 ELL2 ANKRD12 P4HA1 DNAJC3 JMJD1C UBC SLTM PABPC1 PKM RBM39 LRP1B KDM2A RPS3 CSNK1A1 AKR1C1 ZNF638 EIF1 DDX17 TPT1 OSMR FZR1 AKAP9 ANKHD1 NIPBL
HDLBP ASH1L RPS2 PPP6R3 PITPNC1 ELF3 CPE DOCK5 FTL ZMYND8 STC1 LANCL2 EXT1 BRD2 ARIH1 BLZF1 GOLGA4 TMF1 PRRC2C SON NFE2L2 ZBTB20 SLC9D1 SLC7A11 CEP350
RAB1A SYAP1 SEC31A BNIP3L LAMA4 ADAR CTTN RPL7 NABP1 EP300 KIAA1217 EIF2AK2 LOC112694756 ITGA2 SEC61G SOS1 RPLP1 MYH9 SRRM2 BRWD3 ANO6 LDHA RALGAPA1 PDIA3 MYO1E

Set: Benproperine (phosphate)_NCI-H1573
Benproperine (phosphate) perturbation in NCI-H1573 cell line (Tahoe Therapeutics)
